Gene list: ethosuximide-7308
Species: Homo sapiens
Database: Harmonizome dataset CMAP Signatures of Differentially Expressed Genes for Small Molecules
Set type: small molecule perturbation
Association: gene-small molecule associations by differential expression of gene following small molecule perturbation
Measurement: gene expression by microarray

Increased expression (99):
- MFAP3 (microfibril associated protein 3)
- ARHGAP10 (Rho GTPase activating protein 10)
- SERTAD3 (SERTA domain containing 3)
- CRY2 (cryptochrome circadian regulator 2)
- GPR107 (G protein-coupled receptor 107)
- METTL25B (methyltransferase like 25B)
- RIN3 (Ras and Rab interactor 3)
- KCTD13 (potassium channel tetramerization domain containing 13)
- CBFA2T2 (CBFA2/RUNX1 partner transcriptional co-repressor 2)
- TUSC3 (tumor suppressor candidate 3)
- SNCA (synuclein alpha)
- RAB31 (RAB31, member RAS oncogene family)
- SCN1B (sodium voltage-gated channel beta subunit 1)
- TCP11 (t-complex 11)
- TEDC2 (tubulin epsilon and delta complex 2)
- SENP6 (SUMO specific peptidase 6)
- MYL4 (myosin light chain 4)
- FN1 (fibronectin 1)
- ACADSB (acyl-CoA dehydrogenase short/branched chain)
- EML3 (EMAP like 3)
- R3HCC1L (R3H domain and coiled-coil containing 1 like)
- FBXO46 (F-box protein 46)
- RPL5 (ribosomal protein L5)
- LSM4 (LSM4 homolog, U6 small nuclear RNA and mRNA degradation associated)
- PBXIP1 (PBX homeobox interacting protein 1)
- LRRK1 (leucine rich repeat kinase 1)
- TADA3 (transcriptional adaptor 3)
- ATXN2L (ataxin 2 like)
- ZNF286A (zinc finger protein 286A)
- C2orf68 (chromosome 2 open reading frame 68)
- DPF1 (double PHD fingers 1)
- MLLT10 (MLLT10 histone lysine methyltransferase DOT1L cofactor)
- CA12 (carbonic anhydrase 12)
- ACAD10 (acyl-CoA dehydrogenase family member 10)
- SERPINB3 (serpin family B member 3)
- ACSS3 (acyl-CoA synthetase short chain family member 3)
- IFI6 (interferon alpha inducible protein 6)
- IFIH1 (interferon induced with helicase C domain 1)
- PDHA1 (pyruvate dehydrogenase E1 subunit alpha 1)
- SMARCA2 (SWI/SNF related BAF chromatin remodeling complex subunit ATPase 2)
- GAD1 (glutamate decarboxylase 1)
- ATAD5 (ATPase family AAA domain containing 5)
- HDGFL3 (HDGF like 3)
- SCD (stearoyl-CoA desaturase)
- DPYSL3 (dihydropyrimidinase like 3)
- CTNND2 (catenin delta 2)
- SLC7A11 (solute carrier family 7 member 11)
- AURKA (aurora kinase A)
- RPGRIP1L (RPGRIP1 like)
- ICOSLG (inducible T cell costimulator ligand)
- NEK9 (NIMA related kinase 9)
- RELB (RELB proto-oncogene, NF-kB subunit)
- TNFRSF25 (TNF receptor superfamily member 25)
- IL24 (interleukin 24)
- SLC48A1 (solute carrier family 48 member 1)
- QKI (QKI, KH domain containing RNA binding)
- CTC1 (CST telomere replication complex component 1)
- CRYBG2 (crystallin beta-gamma domain containing 2)
- COL5A1 (collagen type V alpha 1 chain)
- PDE1C (phosphodiesterase 1C)
- SLC68A1 (solute carrier family 68 member 1)
- ALDH7A1 (aldehyde dehydrogenase 7 family member A1)
- ZBTB7A (zinc finger and BTB domain containing 7A)
- SUPT3H (SPT3 homolog, SAGA and STAGA complex component)
- CRTC1 (CREB regulated transcription coactivator 1)
- UNC45A (unc-45 myosin chaperone A)
- OVGP1 (oviductal glycoprotein 1)
- ZHX3 (zinc fingers and homeoboxes 3)
- QSER1 (glutamine and serine rich 1)
- RARG (retinoic acid receptor gamma)
- TBC1D30 (TBC1 domain family member 30)
- SCG5 (secretogranin V)
- XRCC4 (X-ray repair cross complementing 4)
- SLC16A7 (solute carrier family 16 member 7)
- FCMR (Fc mu receptor)
- SETDB1 (SET domain bifurcated histone lysine methyltransferase 1)
- CPQ (carboxypeptidase Q)
- STAC (SH3 and cysteine rich domain)
- GOLGA8A (golgin A8 family member A)
- PCYT1A (phosphate cytidylyltransferase 1A, choline)
- TAT (tyrosine aminotransferase)
- ARL15 (ARF like GTPase 15)
- PAK1 (p21 (RAC1) activated kinase 1)
- ZNF287 (zinc finger protein 287)
- ETV6 (ETS variant transcription factor 6)
- ZNF219 (zinc finger protein 219)
- PRKAR2A (protein kinase cAMP-dependent type II regulatory subunit alpha)
- TIMM8A (translocase of inner mitochondrial membrane 8A)
- BICD1 (BICD cargo adaptor 1)
- EDIL3 (EGF like and discoidin domains 3)
- IPO8 (importin 8)
- FAS (Fas cell surface death receptor)
- CA5B (carbonic anhydrase 5B)
- BCR (BCR activator of RhoGEF and GTPase)
- CAV2 (caveolin 2)
- DAGLA (diacylglycerol lipase alpha)
- ZSCAN32 (zinc finger and SCAN domain containing 32)
- NINJ1 (ninjurin 1)
- PRB4 (proline rich protein BstNI subfamily 4)

Decreased expression (97):
ZNF227, ANKZF1, KLF2, SMARCD3, HSD3B2, PARP16, POLR3D, PPP4R3B, TBC1D19, DET1, ADGRF1, ARAP3, CLUHP3, RAB17, TSKU, ARMCX2, SETBP1, ZNF668, CRYL1, EPHX2, NBEAL2, C1QTNF1, CLK3, ASTE1, PRR3,
PLAC1, DOCK1, AHDC1, TMEM209, DGKZ, ZNF273, SCD5, CASZ1, AKR1B1, CBY1, MPP3, NTSR1, TUBA3C, HOMER2, SALL2, ACBD4, DLK1, CCDC85C, FHIP2B, GNA13, PRR14L, USP20, FADS2, ZFP36, SP140L,
MX1, CA5BP1, STBD1, DNAL4, C6orf47, PAFAH1B2, TMEM156, GAREM1, STAR, CUL9, GCNT2, MRPL2, TMEM268, REEP4, FUZ, SLC35C1, SESN1, FAM120C, SCARA3, FANCF, RGS17, ITPKC, FAM131B, KIAA1549L, DLK2,
CCNJL, BCKDHA, GMIP, FHOD1, STARD13, PCOLCE, ZNF358, DAPP1, SH3GLB2, DGAT1, NDE1, GTF3C5, TMEM183A, TAB1, CYP17A1, SLC22A4, CDON, PC, SLC25A10, STK25, MANBA, XYLT2
